# A549 AR-42 100NM 24H

Organism: Homo sapiens
Source: Enrichr library Sciplex Drug Perturbation Signatures 2025
Set type: genes differentially expressed after treatment with a drug or compound
Resource: https://jaspar.elixir.no/

Up-regulated or higher (499):
AAK1, ABCA1, ABHD3, ABI2, ABL2, ABLIM1, ABTB3, ACTN4, ADAM15, ADAM17, ADCY9, ADD3, ADGRG6, AFF1, AHNAK, AHNAK2, AKAP6, AKR1B1, AKR1C1, AKR1C2, AKR1C3, ANGPT1, ANKRD6, ANXA1, AOPEP,
APLP1, APLP2, APP, ARHGAP12, ARHGAP18, ARID5B, ARL8B, ARMH1, ASPH, ATAD1, ATF7IP, ATP1B1, ATP2B1, ATP5F1B, ATP6AP2, ATP8B1, AUTS2, BABAM2, BAZ2A, BBS9, BCAS4, BDNF, BFAR, BICC1, BLTP1,
BMERB1, BORCS5, BRWD3, BSG, C1D, CACNG7, CADM1, CALR, CAMK1D, CANX, CARMIL1, CAVIN1, CBX6, CCDC47, CD151, CD44, CD46, CD59, CDC42SE2, CDC50A, CEACAM19, CELSR2, CEMIP2, CHD4, CHGB,
CHST11, CLDN2, CLEC16A, CLTA, CLTC, CLU, CNTN1, COASY, COL4A3, COL4A5, COL5A2, COX6A1, CPM, CRIM1, CSTPP1, CTNNA3, CTSA, CTSB, CTSD, CXXC1, CYB5B, CYBRD1, CYP24A1, CYTH3, DAG1,
DCBLD2, DENND1A, DHCR7, DLC1, DLGAP4, DNAJC1, DNAJC10, DNM3, DOCK5, DPYD, DPYSL2, DPYSL5, DSG2, DSPP, DST, DUSP5, ECE1, EDA, EDEM2, EEA1, EEPD1, EGFR, EGR1, EIF4G3, ELL2,
EMC3, EMC4, EML2, EML4, ENOX1, EPAS1, ERC2, ERGIC1, ESR1, EXOC6B, F2R, FAM107B, FAT1, FBXO9, FGA, FGF13, FGG, FLNA, FLOT1, FMNL2, FNDC3B, FOSB, FOXP1, FRK, FRMD5,
GDA, GDE1, GDPD1, GLRX3, GLS2, GMCL1, GNS, GOLGA2, GPRC5A, GPX2, GRB2, GRN, GSE1, GSTP1, GTF2A2, GTF2F1, GTF2F2, HADHA, HDAC9, HEATR5A, HERC1, HERC4, HIBADH, HIF1A, HKDC1,
HM13, HPGD, HPS3, HS2ST1, HSPA4, HSPA5, IFT81, IGF1R, IGF2BP2, IGF2R, IGFBP3, IGFBP5, IMMP2L, INO80D, INPP4B, IQCJ-SCHIP1, ITGA2, ITGA3, ITGA6, ITGAV, ITGB1, ITM2B, ITPR1, ITPR2, ITPRID2,
JAZF1, KDELR1, KHDRBS1, KLHL20, KLHL24, KLHL29, KRT18, KRT19, KRT8, KTN1, LAMA4, LAMA5, LAMP1, LAMP2, LGR4, LIMA1, LIMCH1, LMAN1, LMAN2, LMBR1L, LMO7, LPCAT2, LPP, LRBA, LRP11,
LRP1B, LRSAM1, LXN, LYST, MACF1, MACROD2, MAGI2, MAML2, MAP1B, MAP3K1, MAP3K5, MAPT, MARCKS, MBD4, MBNL1, MBNL2, MCFD2, MDH2, MED12L, MEIS2, METAP2, METTL6, MFGE8, MFSD12, MGAT5,
MICU1, MITF, MKLN1, MKNK2, MLEC, MLLT3, MLXIP, MMAB, MRPL43, MTPN, MTUS1, MYCBP2, MYH9, MYO1B, MYO1E, NCOA7, NDUFA2, NEBL, NHS, NIBAN2, NME7, NOTCH2, NQO1, NR5A2, NRP1,
NRP2, NUCB1, NUFIP2, OAZ1, ORAI2, OSMR, P3H4, P4HB, PACSIN2, PALLD, PAPSS2, PARD3B, PARD6B, PBX1, PCED1B, PCM1, PCSK5, PCYOX1, PDE4B, PDE4D, PDIA6, PDK4, PDLIM1, PDLIM5, PDZD8,
PEG10, PGPEP1, PGRMC1, PGRMC2, PHLDB2, PIGS, PKM, PLA2G4A, PLAAT3, PLEKHH2, PLK2, PLOD2, PM20D1, PNMA2, PNPLA2, POLR2L, PPFIBP1, PPIB, PPM1E, PPM1H, PRAG1, PRDX1, PRKCB, PRKCI, PRKD2,
PRSS23, PSMA5, PTBP3, PTEN, PTMS, PTP4A1, PTP4A2, PTPRF, PTPRJ, PTRH2, RAB11FIP1, RAB14, RAB3B, RAD51B, RALGAPA2, RBM20, RDX, RERE, RGS17, RHOBTB1, RIMS2, RLF, RNASEK, RNF13, RNF150,
RNF167, RNF43, RNFT2, ROBO1, ROCK2, RORA, RPL10A, RPL23, RPL26, RPL28, RPL4, RPLP1, RPLP2, RPS15, RPS16, RPS17, RPS2, RPS21, RPS24, RPS3, RPS4X, RTN2, RTN3, RTN4, RTN4RL2,
S100A10, SAMD12, SARAF, SBF2, SBNO1, SCAP, SCARB1, SCD, SCD5, SCGB1D1, SEC11A, SECISBP2L, SEL1L, SEMA3A, SERPINE1, SERPINE2, SFMBT2, SFTPA2, SH3PXD2B, SH3RF1, SHC1, SIL1, SLC15A4, SLC16A3, SLC17A5,
SLC2A13, SLC31A1, SLC33A1, SLC35F3, SLC35F5, SLC38A1, SLC38A2, SLC39A6, SLC7A2, SLC9A7, SLMAP, SLTM, SMARCD3, SMYD3, SNAPC1, SOBP, SOCS6, SORT1, SOX4, SPATA17, SPCS3, SPRED2, SPTAN1, SPTBN1, SRPRB,
SSBP2, SSR2, ST3GAL1, STC1, STOX2, SYNGR2, SYT1, SYTL2, TANC1, TANC2, TAOK3, TASP1, TAX1BP1, TCF7L2, TEAD1, TFPI2, TGFBI, TGFBR3, TGIF1, TGM2, TGOLN2, THOC2, THSD4, TIMM17A, TIMP2,
TMBIM6, TMEM106B, TMEM41B, TMEM67, TMTC2, TMTC3, TNFAIP1, TNFRSF21, TNFSF9, TNS4, TOM1L2, TOR1AIP2, TPI1, TRIM2, TSPAN14, TSPAN15, TSPAN5, TUBA1A, TXNRD1, UACA, UBB, UBE2E2, UBE2H, UBL4A, UBXN7,
UNC13A, UNC5D, URB1, USP49, USP9X, UTRN, VAT1, VCL, VEZT, VKORC1, VMP1, VPS13C, WIPF2, YME1L1, YWHAG, ZFP36L1, ZMAT4, ZMYM4, ZMYND8, ZNF217, ZNF367, ZNF461, ZNF507, ZSWIM5

Down-regulated or lower (500):
MPHOSPH9, NFAT5, SEC23A, ZNF280D, DYNC1H1, MUC5AC, CPLANE1, HERC2, GTF2I, ZNF609, CLASP2, RABEP1, ZCCHC7, CAMKMT, ZBTB20, NAP1L1, NLGN4Y, VDAC1, TXN2, MCPH1, NCOA2, SEC31A, KIF14, SMIM14, ATE1,
TFPI, CSE1L, ZNRF3, NVL, BCAS3, LRRK1, ZMYM2, MAP3K2, DPY19L3, POLR2A, CA12, GMPS, SCFD2, BRD4, PRPF3, CMIP, ACACA, TNFRSF10B, BIRC6, RPL13A, TAF15, TRAPPC9, GALNT10, RNF213, PHLPP1,
PRC1, NDUFAF6, CKAP5, PRPF8, MAP3K14, TACC1, SPATS2, EGLN1, ATP1B3, DDX46, GIGYF2, PARPBP, PTPN12, BAIAP2L1, EPB41L1, KIF4A, MAPK1IP1L, THSD7A, COMMD1, TM4SF20, MIS18BP1, CCND1, ANKRD44, GMDS, SQSTM1,
SLC22A3, METTL16, CYRIB, WDFY3, RNASE12, SH2D4A, UBA2, SPIDR, IBTK, MTHFD1L, HDAC8, SLC7A5, RPN2, MSI2, DHRS3, GLYR1, TUBB4B, CSGALNACT1, PLS3, DENND5B, GNPDA1, CPEB2, FOXK2, KHDC4, ANP32A,
KIF21A, NAMPT, KRT81, NIPBL, HP1BP3, FAM177A1, PRKCA, PLD5, MCM4, CNTNAP3B, PTPRM, SF3B1, ZC3H3, INO80, RPRD2, UBE2O, ST3GAL3, NPAS2, RPL15, SPAG9, IGSF11, BMPR1A, RAD18, IPO9, TFDP2,
ANKRD11, KANSL1, GCNT2, ZNF518A, SVIL, CUL3, FAF1, SMARCC1, ST6GAL2, ENOSF1, CBX5, MYLK, SMIM44, TMOD3, ASXL2, CERS6, STX8, RNF216, EFNA5, TET3, PATJ, FRMD3, CCSER2, MYADM, MAP3K20,
NEDD4, KDM2A, TTC17, NEIL3, RAP1B, SETBP1, MCU, ARHGAP26, SRSF4, RAB1A, GPR39, SAE1, RPS11, NUCKS1, HNRNPA2B1, WWP1, DDB2, AVEN, KIF13B, CDKAL1, TBC1D8, PARN, MAP4K3, TOP2A, ATXN3,
GABRB3, GULP1, RFX7, VTA1, TUBA1B, PIK3CB, CCT4, CENPE, AFAP1, IARS1, KIF13A, NUP153, NLN, ATAD2B, HECW1, MLPH, PKP4, PPP2R5E, ATAD5, SENP6, KNTC1, NUSAP1, RSF1, GPCPD1, R3HDM1,
USP3, LRP10, FBXL17, NECTIN2, USP34, CFLAR, KPNA2, TMPO, GCLC, SLC12A2, PKN2, CHD9, GPATCH8, WDR44, RRBP1, RPL19, MDM2, GPR135, RBPMS, GRAMD1B, SHANK2, CDR2, CREBBP, PDE8A, GALNT15,
ASH1L, AGO3, CPNE8, SH3D19, RSRC1, ALDH3A1, STAG2, SMC4, LARGE1, GGNBP2, CCDC12, NPM1, CENPP, EHMT1, GFPT1, GSR, MMS19, PAFAH1B1, EZR, ZNF652, CENPF, LGALS12, KMT5B, CELF1, OSGIN2,
DIS3L2, PCDHB16, CRTC3, SOS1, ABCC1, PAPPA, CNTNAP3, LRIG1, ZRANB3, ARMH3, LRIF1, MYO5C, BRAF, STIL, OPHN1, GEN1, FYCO1, LOC112694756, SRRM2, TOP1, PPHLN1, TMSB10, TP63, AGR2, BPTF,
ERC1, SEPTIN9, POTEF, IRS2, ATP5MC2, RNF19A, PMEPA1, HDGFL3, HSP90AA1, RPL30, CEP128, HSP90AB1, GCLM, DIAPH3, AGAP1, NCAPG2, GBE1, TNPO1, TULP3, CLIP1, MTA3, RAB10, TRIM37, KPNB1, DHDDS,
RHPN2, GNB5, UBC, FBXO17, ARFGEF2, KANK1, CPT1A, ATRX, SLC39A11, ZSWIM6, PRR11, PDE7B, SSH2, NUP160, PSEN1, MED13L, RBBP8, BRIP1, PTBP1, HIPK2, CPLX2, KRT7, GRAMD1A, EPS15, ANLN,
PPP1R12A, KIFC3, CPPED1, COP1, CDK5RAP2, MAP4, CNTLN, MYO18A, POLR1A, DOCK1, GAPDH, ANAPC5, RBMS2, TUBB, AKAP10, DDX56, MKI67, NUP107, GNAS, GRID1, MLLT10, MSH3, ABCC3, DCAKD, MTCH2,
ASPM, KIF11, CEP112, HDLBP, WWTR1, TP53, USP36, HGD, RBM23, SCAF11, NSD1, TAPBP, PDS5A, CDC123, C5, CCDC138, ATP9B, RPS6KA3, FAM222B, RIN2, FAM193A, RBM6, PHGDH, ALDH1A1, NCOR1,
ARIH1, LYPLA1, UNC13B, RICTOR, MUC5B, HECTD1, PTK2, SLA2, BICRAL, DENND4A, USP47, CACNA1D, PHACTR4, USP32, TPX2, FANCA, XPO1, PTPRA, DNM1, MYO10, NUP98, TCF12, POLA1, ABCC2, ATXN2,
ARL15, FBXO11, VIM, WWC1, NAP1L4, TKT, PPP6R3, ZBTB35, BAZ1A, SHLD2, LRRFIP2, PIGL, EHBP1, GINS1, ZBTB7A, NCOA3, MED13, TUBGCP5, PFN1, DSCAML1, SUCLG2, UNK, OLA1, SMC6, TLK1,
TBK1, SIPA1L3, HNRNPUL1, ABR, LSM14A, ETF1, RAB11FIP3, PLCH1, CHD3, TM4SF4, KYNU, CACNA2D1, FTL, BMPR1B, KIF18B, LDLR, AKR1B10, SMG6, RBM39, WWOX, PTPN11, WIPF1, PUM2, NFIB, KDM3B,
URI1, ECPAS, FILIP1, LRRC23, PCSK6, PDE7A, ELMO1, TRA2A, DIS3L, IQCB1, TNS3, SHTN1, ENO1, ATG7, NCAPD2, POLK, SYNE2, ARID2, ARHGAP11B, CTCF, MGST1, CAAP1, DNM2, CDC27, RBFOX3,
PRKCE, RPL32, RPH3AL, SPG11, THADA, TSG101, PUS7, RC3H1, BAZ2B, JMJD1C, OPA3, BRCA1, MTHFD1, UBXN4, FANCI, SLC3A2, PDE10A, ASAP1, NHSL1, ANKRD17, RPL8, SFXN5, ARID1B, PRKDC, RBL1
